Organism: Homo sapiens
Source: Enrichr library LINCS L1000 Chem Pert
Set type: genes differentially expressed after treatment with a drug or compound
Resource: https://clue.io/

Up-regulated or higher (113):
AAK1, ABCD3, ABHD2, ACO2, ACTL8, ACTN2, ADCY2, ADH5, AGPAT5, ALDOC, APOOL, ASRGL1, ATP11B, BSPRY, C11orf71, C1orf56, C2CD5, C5, CASP8, CCL25, CEP104, CFAP410, CHST5, CNTN1, COL4A3,
CORO1A, CPA4, CRISP2, CRISP3, CROCC, CRTAP, CTBS, CTDP1, CYB561, CYLD, CZIB, DDX19A, DICER1, DLG3, DNTTIP2, DTL, EDA, EIF4B, ELF5, ENSA, EPAS1, EPN2, ERBB3, ERC2, ESR1,
EZH1, FAM120A, FNBP1, FRS3, FZD2, GID8, GLRX, GM2A, GPR31, GPRASP1, GRID2, GYG1, HSP90B1, HSPH1, IARS1, IGHM, JUN, KIF15, KLHL21, LIMCH1, MAPKAPK5-AS1, MCOLN1, MELK, MVB12B, NREP,
OSER1, OTOF, PHGDH, PLP1, PLS3, PLSCR2, PLXNA1, PLXNB1, PODXL, POLR3F, PRCP, PRKAG2, PRX, PRY, RETREG2, RFPL2, RFX1, RIMS2, RITA1, RPA2, RPL31, RPL39L, SIRT3, SLC22A1, SLC29A1,
SLC38A6, SLC38A7, SMYD3, SNCA, SNX6, SOD2, SPDL1, SPPL2B, SQLE, STIMATE, STX1A, ZC3H7B, ZNF586

Down-regulated or lower (68):
- ACAA1 (acetyl-CoA acyltransferase 1)
- HAS1 (hyaluronan synthase 1)
- EPS8L2 (EPS8 signaling adaptor L2)
- NR3C2 (nuclear receptor subfamily 3 group C member 2)
- PRKCI (protein kinase C iota)
- ACSBG1 (acyl-CoA synthetase bubblegum family member 1)
- TMEM97 (transmembrane protein 97)
- DCPS (decapping enzyme, scavenger)
- CMPK1 (cytidine/uridine monophosphate kinase 1)
- ULK2 (unc-51 like autophagy activating kinase 2)
- LLPH (LLP homolog, long-term synaptic facilitation factor)
- DNAL4 (dynein axonemal light chain 4)
- COPS3 (COP9 signalosome subunit 3)
- ATP2B3 (ATPase plasma membrane Ca2+ transporting 3)
- DPT (dermatopontin)
- GPC4 (glypican 4)
- GJB3 (gap junction protein beta 3)
- MAP4K5 (mitogen-activated protein kinase kinase kinase kinase 5)
- RAB3GAP2 (RAB3 GTPase activating non-catalytic protein subunit 2)
- NUP188 (nucleoporin 188)
- PROS1 (protein S)
- KCNJ1 (potassium inwardly rectifying channel subfamily J member 1)
- ZNF862 (zinc finger protein 862)
- BNC2 (basonuclin zinc finger protein 2)
- ARID5B (AT-rich interaction domain 5B)
- ERLIN1 (ER lipid raft associated 1)
- PPID (peptidylprolyl isomerase D)
- ZNF821 (zinc finger protein 821)
- CMAS (cytidine monophosphate N-acetylneuraminic acid synthetase)
- TOP2A (DNA topoisomerase II alpha)
- SLC2A6 (solute carrier family 2 member 6)
- CCL5 (C-C motif chemokine ligand 5)
- CARMIL1 (capping protein regulator and myosin 1 linker 1)
- ARHGAP15 (Rho GTPase activating protein 15)
- ATP2C1 (ATPase secretory pathway Ca2+ transporting 1)
- STAMBP (STAM binding protein)
- EPB41L1 (erythrocyte membrane protein band 4.1 like 1)
- NTRK2 (neurotrophic receptor tyrosine kinase 2)
- NPRL2 (NPR2 like, GATOR1 complex subunit)
- EHMT1 (euchromatic histone lysine methyltransferase 1)
- IPO7 (importin 7)
- CACTIN (cactin, spliceosome C complex subunit)
- DDX27 (DEAD-box helicase 27)
- ACOX1 (acyl-CoA oxidase 1)
- EDDM3B (epididymal protein 3B)
- FASTKD5 (FASTK mitochondrial RNA regulator 5)
- LAX1 (lymphocyte transmembrane adaptor 1)
- AMDHD2 (amidohydrolase domain containing 2)
- ASF1B (anti-silencing function 1B histone chaperone)
- CLDN18 (claudin 18)
- CCDC33 (coiled-coil domain containing 33)
- ADK (adenosine kinase)
- CTTN (cortactin)
- BDH2 (3-hydroxybutyrate dehydrogenase 2)
- C2orf72 (chromosome 2 open reading frame 72)
- ZNF768 (zinc finger protein 768)
- DKFZP434A062 (uncharacterized LOC26102)
- DCP1A (decapping mRNA 1A)
- ZNF83 (zinc finger protein 83)
- CPNE3 (copine 3)
- MTMR7 (myotubularin related protein 7)
- CCDC40 (coiled-coil domain 40 molecular ruler complex subunit)
- BMAL1 (basic helix-loop-helix ARNT like 1)
- PIGF (phosphatidylinositol glycan anchor biosynthesis class F)
- NR3C1 (nuclear receptor subfamily 3 group C member 1)
- XBP1 (X-box binding protein 1)
- IL27RA (interleukin 27 receptor subunit alpha)
- LHCGR (luteinizing hormone/choriogonadotropin receptor)

Set: CPC017 A549 6H-geldanamycin-10.0
